Organism: Homo sapiens
Source: Enrichr library LINCS L1000 Chem Pert
Set type: genes differentially expressed after treatment with a drug or compound
Resource: https://clue.io/

Up-regulated or higher (43):
AASS, ABR, ADH5, AKT1, ANO10, APC2, ARFGEF1, BIRC2, CD3E, CDC14B, CDKN2D, CEP76, CNOT4, COLGALT2, CPD, CRY2, CTNNA1, CXCL11, DICER1, DSP, EIF3M, ELK4, ENPP1, FLJ42627, GRN,
GTF2H3, H2BC8, HEBP1, HLTF, IFT122, IL21R, JUN, KATNA1, KLHL21, MSX1, NOSIP, NR0B1, NR0B2, TANC2, TANK, TCP11L1, TLCD3A, USP15

Down-regulated or lower (23):
ANXA2P1 BHLHE40 FAM149B1 ATP6V1D API5 CAPRIN1 EID1 LPGAT1 ANXA2P2 AMDHD2 C6orf47 DAXX ATP5MJ ADAMTS2 CAPNS1 MTCL1 CD4 DDX3X CHIC2 GPRASP3 APOBEC3A CCND3 HNRNPH3

Set: CPC013 PC3 6H-BRD-A81530502-10.0
